GSE154936 3 V 1 REMDESIVIR HUMAN
Homo sapiens, Enrichr library RummaGEO DrugPerturbations 2025

Study: GSE154936
Set type: genes differentially expressed after treatment with a drug or compound
Resource: https://rummageo.com/

Up-regulated or higher (27):
FBF1, KRCC1, TRIB3, SLC7A11, HBEGF, FGF23, SLC6A13, PRAMEF19, SESN2, DNASE1L1, CDKL2, FGF18, VSTM5, ATF3, ASNS, SLFN5, PSAT1, DDIT4, CHAC1, FN1, MTUS2, ANKRD11, GCNA, DSCAM, SV2A,
PDZD2, PRDM7
